Gene list: CRCGN017_MCF10A.TP53.M_24H:D02
Species: Homo sapiens
Database: Harmonizome dataset Carcinogenome Chemical Perturbation Carcinogenicity Signatures
Description: omeprazole 33.33 um perturbation at 24 h in MCF10A.TP53.M (Carcinogenome)
Set type: small molecule perturbation
Association: gene-small molecule perturbation associations by differential expression of gene following small molecule perturbation
Measurement: gene expression by L1000 assay

Increased expression (46):
- CNRIP1 (cannabinoid receptor interacting protein 1)
- BTK (Bruton tyrosine kinase)
- AGL (amylo-alpha-1,6-glucosidase and 4-alpha-glucanotransferase)
- SNAP25 (synaptosome associated protein 25)
- CHEK1 (checkpoint kinase 1)
- ACAA1 (acetyl-CoA acyltransferase 1)
- IKZF1 (IKAROS family zinc finger 1)
- WIF1 (Wnt inhibitory factor 1)
- CCNA1 (cyclin A1)
- VSNL1 (visinin like 1)
- LRRC40 (leucine rich repeat containing 40)
- LINC02762 (long independently transcribed non-coding RNA 2762)
- CCL23 (C-C motif chemokine ligand 23)
- PAFAH1B1 (platelet activating factor acetylhydrolase 1b regulatory subunit 1)
- STMN2 (stathmin 2)
- ZNHIT6 (zinc finger HIT-type containing 6)
- NSF (N-ethylmaleimide sensitive factor, vesicle fusing ATPase)
- HPRT1 (hypoxanthine phosphoribosyltransferase 1)
- FXYD7 (FXYD domain containing ion transport regulator 7)
- SYN1 (synapsin I)
- ADAM23 (ADAM metallopeptidase domain 23)
- CAPN1 (calpain 1)
- ATP1A3 (ATPase Na+/K+ transporting subunit alpha 3)
- CEMIP (cell migration inducing hyaluronidase 1)
- ATP6V1G2 (ATPase H+ transporting V1 subunit G2)
- TMEM14B (transmembrane protein 14B)
- SV2B (synaptic vesicle glycoprotein 2B)
- PEG3 (paternally expressed 3)
- CLEC4M (C-type lectin domain family 4 member M)
- MECR (mitochondrial trans-2-enoyl-CoA reductase)
- WDR41 (WD repeat domain 41)
- SERPINF1 (serpin family F member 1)
- SLC17A7 (solute carrier family 17 member 7)
- FMNL3 (formin like 3)
- RUNX3 (RUNX family transcription factor 3)
- SUMO4 (small ubiquitin like modifier 4)
- MPC2 (mitochondrial pyruvate carrier 2)
- SNAP91 (synaptosome associated protein 91)
- TIMM22 (translocase of inner mitochondrial membrane 22)
- EPS8L2 (EPS8 signaling adaptor L2)
- KRT19 (keratin 19)
- SUOX (sulfite oxidase)
- SNX7 (sorting nexin 7)
- C1QB (complement C1q B chain)
- AP5M1 (adaptor related protein complex 5 subunit mu 1)
- POLR2H (RNA polymerase II, I and III subunit H)

Decreased expression (45):
- STUB1 (STIP1 homology and U-box containing protein 1)
- TRAPPC3 (trafficking protein particle complex subunit 3)
- DYNLT3 (dynein light chain Tctex-type 3)
- KDM3A (lysine demethylase 3A)
- DNAJA3 (DnaJ heat shock protein family (Hsp40) member A3)
- RHOT2 (ras homolog family member T2)
- MGRN1 (mahogunin ring finger 1)
- NAA60 (N-alpha-acetyltransferase 60, NatF catalytic subunit)
- TKT (transketolase)
- UBE2I (ubiquitin conjugating enzyme E2 I)
- MRPS15 (mitochondrial ribosomal protein S15)
- PAM16 (presequence translocase associated motor 16)
- ANXA2 (annexin A2)
- NME3 (NME/NM23 nucleoside diphosphate kinase 3)
- POLR3K (RNA polymerase III subunit K)
- MAP7D1 (MAP7 domain containing 1)
- LUC7L (LUC7 like)
- TSR3 (TSR3 ribosome maturation factor)
- HMOX2 (heme oxygenase 2)
- ATP6V0C (ATPase H+ transporting V0 subunit c)
- PGAP6 (post-GPI attachment to proteins 6)
- DEXI (Dexi homolog)
- CDK4 (cyclin dependent kinase 4)
- OXA1L (OXA1L mitochondrial inner membrane insertase)
- SNRNP25 (small nuclear ribonucleoprotein U11/U12 subunit 25)
- PLCG1 (phospholipase C gamma 1)
- WDR6 (WD repeat domain 6)
- CARHSP1 (calcium regulated heat stable protein 1)
- NME4 (NME/NM23 nucleoside diphosphate kinase 4)
- MSL1 (MSL complex subunit 1)
- STX11 (syntaxin 11)
- TEAD1 (TEA domain transcription factor 1)
- PUF60 (poly(U) binding splicing factor 60)
- UBN1 (ubinuclein 1)
- ZNF263 (zinc finger protein 263)
- CAPN15 (calpain 15)
- DECR2 (2,4-dienoyl-CoA reductase 2)
- CLASRP (CLK4 associating serine/arginine rich protein)
- MYT1 (myelin transcription factor 1)
- TIMP1 (TIMP metallopeptidase inhibitor 1)
- JADE1 (jade family PHD finger 1)
- EIF3G (eukaryotic translation initiation factor 3 subunit G)
- PIGQ (phosphatidylinositol glycan anchor biosynthesis class Q)
- JPT2 (Jupiter microtubule associated homolog 2)
- AGO1 (argonaute RISC component 1)
